Gene set: CPC008 HT29 6H-kuc104491 kuc104491n-10.0
Species: Homo sapiens
Database: Enrichr library LINCS L1000 Chem Pert
Set type: genes differentially expressed after treatment with a drug or compound
Resource: https://clue.io/

Up-regulated or higher (23):
ABHD4, ALDH3B1, B3GALT1, BLOC1S1, CD81, CD84, CDHR1, CRB1, CTRB2, DIPK2B, DPT, DSP, ELK4, GPATCH8, GYG2, HEBP1, HESX1, HLF, HLTF, IFNA2, PLXNA1, SIKE1, SSTR3

Down-regulated or lower (29):
AMDHD2, APBA1, ATP6V0A1, C1orf35, COPS7B, COPS8, CXCR5, GABPB1, GNAT1, H2BC8, HUNK, IL22RA1, IL27RA, ITPR1, KAT8, KAZN, KDR, KIF17, LHFPL6, NEU2, PATJ, PDPK1, PIN1P1, PTPN21, RELB,
RENBP, SPAG1, SRCAP, TLE6
